Gene list: CDA
Species: Homo sapiens
Database: Harmonizome dataset CM4AI KOLF21J CRISPRi Gene Perturbation Atlas
Description: cytidine deaminase. This gene encodes an enzyme involved in pyrimidine salvaging. The encoded protein forms a homotetramer that catalyzes the irreversible hydrolytic deamination of cytidine and deoxycytidine to uridine and deoxyuridine, respectively. It is one of several deaminases responsible for maintaining the cellular pyrimidine pool. Mutations in this gene are associated with decreased sensitivity to the cytosine nucleoside analogue cytosine arabinoside used in the treatment of certain childhood leukemias. [provided by RefSeq, Jul 2008] (NCBI Entrez Gene Database, 978)
Set type: gene perturbation
Association: gene-gene perturbation associations by differential expression of gene A following perturbation of gene B
Measurement: gene expression by RNA-seq

Increased expression (242):
MAGIX, XCR1, SYCP2, SIGLEC15, PDCL2, SHD, CKM, LYNX1, GRXCR1, IL21R, FGF7, COL8A2, TNFRSF19, ZSWIM2, ADGRG1, HRH4, AZIN2, GPR55, GH2, MYBPHL, CCDC87, PCDHGA12, GOLGA6L7, ADAM12, FFAR4,
BTK, PCDHGB3, PAX8, PROB1, TRIM17, RRAD, MUC6, PON1, EPPIN, SLC35G5, TCHH, OR2B6, UNC13C, SP7, BMP8A, DLL4, WNT3A, MUC20, OXT, BMP5, C2orf78, ABCA4, LHX1, PANO1, CYTL1,
CD68, KCNE2, DPYD, CEP295NL, FAM181B, ADH1A, TNFSF13, MFAP5, GIMAP2, AVPR2, KHDC3L, SLC30A4, NANOS2, MINDY4B, OTOR, MLN, TBC1D3L, ANO3, IQCF1, SMPX, MYPN, XKR3, OR52E5, CFAP97D2, ELOVL3,
RD3, TEX13C, H1-8, INSYN2B, CHCT1, TERB1, GASK1B, PLG, PCDHGA9, ROPN1B, RHCG, F5, ABCB11, SLC22A14, GUCA1C, SLFN11, ENPP6, TXLNB, CHADL, SLC6A1, SLC5A7, MS4A4E, FIGNL1, RS1, PRB2,
SAMD11, C3, NLN, TACR2, FOXI2, FAM186A, TLR7, TMCO1, OLAH, VIT, KLRK1, SULT1E1, SLC13A2, DNAH12, CDC20B, KLHL10, GPR12, KCNS1, PRSS3, CLRN1, RAD21L1, RSAD2, ZP1, HS3ST6, CLEC7A,
APOB, ENDOU, SULF1, GNA15, ZNF136, MYADML2, TRIM7, KLK15, SIGLEC11, DDRGK1, DNAAF19, MAPKAPK5, MORN5, C8G, ITGB3, TP63, SIAH3, ZSCAN18, CALHM3, CYS1, CCNI2, SOSTDC1, SERPINA5, DSC2, P2RX1,
KLHDC1, OR13A1, TBC1D28, GOLGA8R, ALOX15B, PPP1R3A, STMND1, VTCN1, ZPLD1, CD8B, PIK3R6, NCAM2, ZPBP, JMY, TGM6, LMX1A, AZU1, OPALIN, RAB7B, DES, PITX2, ESAM, ART1, NPC1L1, CIDEA,
ZC3H11B, KCNA2, NLRP9, SULT2B1, LY6G6C, FBXO15, BOD1L1, CRISPLD1, KNOP1, NPAS1, DENND2A, B3GAT3, ARAP3, CHODL, CYTIP, FKBP2, NUP210, NIPSNAP3B, OR56A3, CFB, SLC22A25, ABCB1, SPTBN5, LCNL1, DET1,
PKP3, RAB4A, RIMS1, PLAU, EPHA2, CEP164, KRT7, GNB4, GTF2F1, MMAA, ZC3HAV1, ANGPT4, GNAI2, ATRNL1, SSH3, MTHFD1, MAPK13, ATP6V0E1, CNOT9, TINAGL1, WDR20, PIK3C3, SFPQ, MAP1S, PIAS4,
HIC2, CIRBP, CMTM4, GRIK2, DTYMK, HIP1, BMPR1A, TEX30, ILF2, HNRNPDL, PIK3R2, PILRB, DTX3L, KCNK10, BEND6, DALRD3, SH2D5

Decreased expression (127):
- LINC02798 (long independently transcribed non-coding RNA 2798)
- CCDC184 (coiled-coil domain containing 184)
- PCDHB14 (protocadherin beta 14)
- KISS1R (KISS1 receptor)
- ZBTB47 (zinc finger and BTB domain containing 47)
- INA (internexin neuronal intermediate filament protein alpha)
- SMURF1 (SMAD specific E3 ubiquitin protein ligase 1)
- MROH6 (maestro heat like repeat family member 6)
- GNAT2 (G protein subunit alpha transducin 2)
- EPN3 (epsin 3)
- ABCG5 (ATP binding cassette subfamily G member 5)
- C6orf52 (chromosome 6 open reading frame 52)
- AIFM3 (AIF family member 3)
- LGR5 (leucine rich repeat containing G protein-coupled receptor 5)
- TMEM200C (transmembrane protein 200C)
- PROM2 (prominin 2)
- UPP2 (uridine phosphorylase 2)
- NWD2 (NACHT and WD repeat domain containing 2)
- PRDM1 (PR/SET domain 1)
- HMX2 (H6 family homeobox 2)
- KRTAP13-4 (keratin associated protein 13-4)
- IL6R (interleukin 6 receptor)
- DNAJB9 (DnaJ heat shock protein family (Hsp40) member B9)
- TMEM220 (transmembrane protein 220)
- ZNF800 (zinc finger protein 800)
- CCNB3 (cyclin B3)
- UTS2 (urotensin 2)
- CCDC43 (coiled-coil domain containing 43)
- PRDM6 (PR/SET domain 6)
- UBE2QL1 (ubiquitin conjugating enzyme E2 QL1)
- PARVG (parvin gamma)
- ATP4A (ATPase H+/K+ transporting subunit alpha)
- LIN9 (lin-9 DREAM MuvB core complex component)
- LARS1 (leucyl-tRNA synthetase 1)
- BHLHA9 (basic helix-loop-helix family member a9)
- CLIP4 (CAP-Gly domain containing linker protein family member 4)
- DEGS1 (delta 4-desaturase, sphingolipid 1)
- ZCCHC3 (zinc finger CCHC-type containing 3)
- BTN3A3 (butyrophilin subfamily 3 member A3)
- EGFLAM (EGF like, fibronectin type III and laminin G domains)
- ZC3H11A (zinc finger CCCH-type containing 11A)
- LDHD (lactate dehydrogenase D)
- SZRD1 (SUZ RNA binding domain containing 1)
- KIAA0232 (KIAA0232)
- MARCHF9 (membrane associated ring-CH-type finger 9)
- SULT1C4 (sulfotransferase family 1C member 4)
- ADGRD1 (adhesion G protein-coupled receptor D1)
- SOWAHD (sosondowah ankyrin repeat domain family member D)
- CTSO (cathepsin O)
- GRTP1 (growth hormone regulated TBC protein 1)
- GPHA2 (glycoprotein hormone subunit alpha 2)
- SMIM47 (small integral membrane protein 47)
- CPZ (carboxypeptidase Z)
- PHGDH (phosphoglycerate dehydrogenase)
- SHISA8 (shisa family member 8)
- RSPH10B (radial spoke head 10 homolog B)
- TTLL10 (tubulin tyrosine ligase like 10)
- ABTB1 (ankyrin repeat and BTB domain containing 1)
- TMEM205 (transmembrane protein 205)
- EXOSC8 (exosome component 8)
- ERICH6 (glutamate rich 6)
- ZNF284 (zinc finger protein 284)
- MYORG (myogenesis regulating glycosidase)
- ZNF536 (zinc finger protein 536)
- VKORC1 (vitamin K epoxide reductase complex subunit 1)
- GLRA2 (glycine receptor alpha 2)
- PPP1R16A (protein phosphatase 1 regulatory subunit 16A)
- CTNNA2 (catenin alpha 2)
- BSG (basigin (Ok blood group))
- MYRF (myelin regulatory factor)
- RHBDD1 (rhomboid domain containing 1)
- DCHS2 (dachsous cadherin-related 2)
- PNMT (phenylethanolamine N-methyltransferase)
- CDC42EP5 (CDC42 effector protein 5)
- ANKDD1B (ankyrin repeat and death domain containing 1B)
- ALKBH2 (alkB homolog 2, alpha-ketoglutarate dependent dioxygenase)
- ZNF410 (zinc finger protein 410)
- RCBTB1 (RCC1 and BTB domain containing protein 1)
- SCAMP1 (secretory carrier membrane protein 1)
- AEBP2 (AE binding protein 2)
- AK9 (adenylate kinase 9)
- COL1A1 (collagen type I alpha 1 chain)
- NECTIN1 (nectin cell adhesion molecule 1)
- EMB (embigin)
- CAMTA1 (calmodulin binding transcription activator 1)
- TTYH3 (tweety family member 3)
- USP49 (ubiquitin specific peptidase 49)
- ZNF738 (zinc finger protein 738)
- COASY (Coenzyme A synthase)
- MICAL2 (microtubule associated monooxygenase, calponin and LIM domain containing 2)
- RAB5IF (RAB5 interacting factor)
- FKBP1A (FKBP prolyl isomerase 1A)
- CIART (circadian associated repressor of transcription)
- TMEM59 (transmembrane protein 59)
- FAAP100 (FA core complex associated protein 100)
- FSTL4 (follistatin like 4)
- RADX (RPA1 related single stranded DNA binding protein, X-linked)
- TNFRSF1A (TNF receptor superfamily member 1A)
- UNC93B1 (unc-93B1 regulator of TLR signaling)
- NCOR2 (nuclear receptor corepressor 2)
- SUSD4 (sushi domain containing 4)
- CCT4 (chaperonin containing TCP1 subunit 4)
- GRAMD1A (GRAM domain containing 1A)
- CD24 (CD24 molecule)
- B4GALT4 (beta-1,4-galactosyltransferase 4)
- LHFPL4 (LHFPL tetraspan subfamily member 4)
- MCL1 (MCL1 apoptosis regulator, BCL2 family member)
- ATP5F1E (ATP synthase F1 subunit epsilon)
- FEM1C (fem-1 homolog C)
- VTA1 (vesicle trafficking 1)
- CCDC158 (coiled-coil domain containing 158)
- SYN2 (synapsin II)
- DLGAP1 (DLG associated protein 1)
- MIDN (midnolin)
- SQLE (squalene epoxidase)
- AP1S1 (adaptor related protein complex 1 subunit sigma 1)
- BCORL1 (BCL6 corepressor like 1)
- SNRPF (small nuclear ribonucleoprotein polypeptide F)
- IGF2BP3 (insulin like growth factor 2 mRNA binding protein 3)
- CACNA1A (calcium voltage-gated channel subunit alpha1 A)
- GTF3C4 (general transcription factor IIIC subunit 4)
- SLC2A1 (solute carrier family 2 member 1)
- FNDC10 (fibronectin type III domain containing 10)
- POLR2E (RNA polymerase II, I and III subunit E)
- ZNF658 (zinc finger protein 658)
- PGAM1 (phosphoglycerate mutase 1)
- PPIC (peptidylprolyl isomerase C)
